Organism: Homo sapiens
Source: Harmonizome dataset Tahoe Therapeutics Tahoe 100M Perturbation Atlas
Set type: drug perturbation
Association: gene-drug perturbation associations by differential expression of gene following drug perturbation
Measurement: gene expression by RNA-seq

Increased expression (100):
- AKAP12 (A-kinase anchoring protein 12)
- ERRFI1 (ERBB receptor feedback inhibitor 1)
- HSP90AB1 (heat shock protein 90 alpha family class B member 1)
- MCL1 (MCL1 apoptosis regulator, BCL2 family member)
- HERC4 (HECT and RLD domain containing E3 ubiquitin protein ligase 4)
- ITGB1 (integrin subunit beta 1)
- KPNA4 (karyopherin subunit alpha 4)
- TXNRD1 (thioredoxin reductase 1)
- NIPBL (NIPBL cohesin loading factor)
- ELL2 (elongation factor for RNA polymerase II 2)
- YBX3 (Y-box binding protein 3)
- JMJD1C (jumonji domain containing 1C)
- GRAMD1B (GRAM domain containing 1B)
- VMP1 (vacuole membrane protein 1)
- NPM1 (nucleophosmin 1)
- RAB7A (RAB7A, member RAS oncogene family)
- EEF2 (eukaryotic translation elongation factor 2)
- PABPC1 (poly(A) binding protein cytoplasmic 1)
- EIF4G3 (eukaryotic translation initiation factor 4 gamma 3)
- SPAG9 (sperm associated antigen 9)
- TM4SF1 (transmembrane 4 L six family member 1)
- FMNL2 (formin like 2)
- TPM3 (tropomyosin 3)
- ZFAND3 (zinc finger AN1-type containing 3)
- NFAT5 (nuclear factor of activated T cells 5)
- SMURF2 (SMAD specific E3 ubiquitin protein ligase 2)
- HIVEP2 (HIVEP zinc finger 2)
- KDM2A (lysine demethylase 2A)
- HOMER1 (homer scaffold protein 1)
- FBXO11 (F-box protein 11)
- HNRNPA1 (heterogeneous nuclear ribonucleoprotein A1)
- EXT1 (exostosin glycosyltransferase 1)
- OSMR (oncostatin M receptor)
- ZSWIM6 (zinc finger SWIM-type containing 6)
- YWHAZ (tyrosine 3-monooxygenase/tryptophan 5-monooxygenase activation protein zeta)
- HSP90B1 (heat shock protein 90 beta family member 1)
- EEF1A1 (eukaryotic translation elongation factor 1 alpha 1)
- CDK17 (cyclin dependent kinase 17)
- IPO7 (importin 7)
- MDGA2 (MAM domain containing glycosylphosphatidylinositol anchor 2)
- RICTOR (RPTOR independent companion of MTOR complex 2)
- WNK1 (WNK lysine deficient protein kinase 1)
- SNX9 (sorting nexin 9)
- ASH1L (ASH1 like histone lysine methyltransferase)
- PCBP2 (poly(rC) binding protein 2)
- COPA (coat protein complex I subunit alpha)
- ITGA2 (integrin subunit alpha 2)
- ANO6 (anoctamin 6)
- GNAI3 (G protein subunit alpha i3)
- TRIO (trio Rho guanine nucleotide exchange factor)
- PTPN12 (protein tyrosine phosphatase non-receptor type 12)
- NF1 (neurofibromin 1)
- CLTC (clathrin heavy chain)
- SLC2A3 (solute carrier family 2 member 3)
- MORF4L2 (mortality factor 4 like 2)
- ABL2 (ABL proto-oncogene 2, non-receptor tyrosine kinase)
- ARPC2 (actin related protein 2/3 complex subunit 2)
- IGF1R (insulin like growth factor 1 receptor)
- STAU1 (staufen double-stranded RNA binding protein 1)
- ZCCHC7 (zinc finger CCHC-type containing 7)
- CTTNBP2NL (CTTNBP2 N-terminal like)
- CSNK1A1 (casein kinase 1 alpha 1)
- HNRNPA2B1 (heterogeneous nuclear ribonucleoprotein A2/B1)
- HBP1 (HMG-box transcription factor 1)
- SLC4A7 (solute carrier family 4 member 7)
- DDX5 (DEAD-box helicase 5)
- USP9X (ubiquitin specific peptidase 9 X-linked)
- R3HDM2 (R3H domain containing 2)
- KTN1 (kinectin 1)
- BIRC3 (baculoviral IAP repeat containing 3)
- SVIL (supervillin)
- MARCHF4 (membrane associated ring-CH-type finger 4)
- CTNNA1 (catenin alpha 1)
- ANXA5 (annexin A5)
- KDM7A (lysine demethylase 7A)
- ARIH1 (ariadne RBR E3 ubiquitin protein ligase 1)
- ETS1 (ETS proto-oncogene 1, transcription factor)
- DOCK5 (dedicator of cytokinesis 5)
- PPP6R3 (protein phosphatase 6 regulatory subunit 3)
- ERO1A (endoplasmic reticulum oxidoreductase 1 alpha)
- OGA (O-GlcNAcase)
- TMEM41B (transmembrane protein 41B)
- MYO10 (myosin X)
- BNIP3L (BCL2 interacting protein 3 like)
- BZW1 (basic leucine zipper and W2 domains 1)
- SERINC3 (serine incorporator 3)
- NR4A3 (nuclear receptor subfamily 4 group A member 3)
- PTK2 (protein tyrosine kinase 2)
- PUM1 (pumilio RNA binding family member 1)
- HNRNPU (heterogeneous nuclear ribonucleoprotein U)
- STAT3 (signal transducer and activator of transcription 3)
- MACF1 (microtubule actin crosslinking factor 1)
- KIF5B (kinesin family member 5B)
- STAT1 (signal transducer and activator of transcription 1)
- NRG1 (neuregulin 1)
- GLS2 (glutaminase 2)
- EIF2AK2 (eukaryotic translation initiation factor 2 alpha kinase 2)
- ADAM17 (ADAM metallopeptidase domain 17)
- GPHN (gephyrin)
- HSPA5 (heat shock protein family A (Hsp70) member 5)

Decreased expression (100):
TMSB10, PTMA, GAPDH, RPL35A, HLA-B, RPL37A, FTL, RAD51B, RPL31, RPS3, ITPR2, PFN1, RPS29, TPT1, IFI6, TPI1, RPS12, RPS19, RPL37, EIF5B, RPS21, MTHFD1L, IGF2, RPLP2, RYR3,
MT2A, RPL19, RPL11, SCD, ATP5F1B, RPL26, RPS27A, GNAS, RPS25, RPS17, RPS13, ATRX, RPL9, RPL13A, RPL36, RPS15, RNF213, WSB1, RPLP1, NCOA7, ATXN1, HDGF, RPS10, MYL12A, RPS23,
TPM2, CBX5, POTEF, RPL23, EEF1D, SMIM44, PDE10A, RPS6, NUCKS1, ITSN1, HSPB1, CSGALNACT1, LDHB, UQCRB, PDCD5, YWHAB, TFAP2A, RPL38, FMN1, DCUN1D4, RPS8, RPS24, GSTP1, PA2G4, XPOT,
S100A10, RPL12, SRRM2, RPL30, DCAF7, SLC8A1, NME2, NCOR2, DENND5B, KIAA1328, DEK, LAMTOR5, TP53, MAP4, CCND1, CACNA1A, RPS14, PTPRF, PABPN1, MKI67, SMC4, SERF2, PNISR, SLC25A5, BABAM2

Gene set: ULK-101_NCI-H23
ULK-101 perturbation in NCI-H23 cell line (Tahoe Therapeutics)
